Organism: Homo sapiens
Source: Enrichr library LINCS L1000 Chem Pert
Set type: genes differentially expressed after treatment with a drug or compound
Resource: https://clue.io/

Up-regulated or higher (180):
MXRA7, SPTLC2, LIMCH1, DLGAP4, FGF9, TIAM1, COBL, DNAJC6, SAT1, POLR1D, H2BC21, ISG15, FABP4, ROGDI, IFIT1, RRAGD, AREG, EFNA1, HK1, H2BC5, GSN, HERPUD1, CDKN1C, IRF7, RHOB,
LGALS3BP, H4C8, STXBP1, CTSB, ALDOC, TPST2, XK, NOSIP, EZR, FYN, PRKAR2B, INPP1, SLC31A2, DHRS2, TNFAIP3, SLC25A4, NR4A1, GPR137B, CXCR4, C21orf91, NEU1, DOCK9, BST2, DUSP10, PGF,
TUFT1, CFD, TUBB2A, ABCG1, SNN, RPS6KA1, CBLB, RRAD, SC5D, RPS6KA2, PRKCZ, RYBP, SPINT2, FADS3, NPC1, MTSS1, CYTH1, EFNB2, JAG1, KLHL24, WDR47, CDC42EP3, GPC4, GDPD5, SCGB1D2,
OAT, BTG1, WASHC4, BAMBI, ACSL1, REEP1, ZNF331, H2AC6, NDNF, CERT1, ATF3, IFI27, SCPEP1, PELI1, WFS1, IER5, RCAN1, CD36, CGA, PTGS2, ADCY9, CYB5R1, H2BC12L, LPIN1, TPPP3,
HEXIM1, SPINK2, SLC2A3, FOLR1, CCNG2, VAMP8, NOTCH1, CEBPA, SLC24A3, SEC24A, FBXO2, SPINT1, LSR, MFAP3L, ENPP4, DUSP14, TOB1, FUCA1, CRISPLD2, CITED2, NR4A3, RGS16, IER3, CDKN1A, NEFH,
AKAP12, MGST3, COL1A1, TFRC, F11R, MLF1, H1-2, INSIG1, KRT23, GM2A, SERPINE2, CCNA1, SARAF, GLS, MX1, EPAS1, NDRG1, H3C10, IFI6, CEMIP2, TDRD7, KRT17, PIK3R1, BIK, SLC1A1,
EGR1, CD55, SPAG9, FOSB, EPHX1, MAF, CD9, RNF11, STOM, CYFIP2, H2BC4, PRDX2, CHGB, BLNK, H2BC7, PMAIP1, L1CAM, HECA, KIF5C, NFIL3, FOXO4, RAB11FIP1, SCGB2A2, TUBB2B, PPL,
TIPARP, PLA2G15, ABHD6, ARG2, DUSP6

Down-regulated or lower (150):
AGR2, AKAP8, AKR1B10, AKR1C1, ALDH1A1, ALDH3A1, ALDH5A1, ATF5, AURKA, BHLHE40, BHLHE41, BRCA1, C1R, C1S, CA12, CAMK2N1, CBX5, CCNA2, CCND1, CD99, CDC25A, CDC6, CDK1, CDK2AP1, CEP55,
CFI, CHEK1, COL5A2, CRTAP, CTBP1, CXCL14, CXCL5, CYP24A1, DKK1, DNA2, DTL, ECI2, ELOVL2, ELP5, EMP3, F2R, FANCL, FEN1, FKBP10, FOSL1, FOXM1, FXYD2, GCLM, GINS1, GINS2,
GINS3, GLI2, GPX2, GSAP, GUCY1A1, HDDC2, HDGF, HDGFL3, HMGA1, HMGA2, HMGB1, HMGB2, HOPX, IFRD2, IPO5, JADE2, KCNE4, KCNJ16, KDM5D, KIF11, KRCC1, LAMC1, LCN2, LMNB1, LTF,
LY6D, MAD2L1, MCM2, MCM3, MCM4, MCM5, MCM7, MET, MLLT11, MLPH, MOXD1, MTA1, MUC5B, N4BP2L2, NBN, NETO2, NIBAN1, NID2, NQO1, NR2F6, NRIP1, NSMAF, NT5DC2, NUDT21, PAICS,
PAIP1, PBK, PDZK1, PDZK1IP1, PHKB, PI3, PIP4K2B, PKP4, PLOD2, POLE2, PON2, PPIF, PRDX3, PSAT1, RAB13, RAD23B, RAD51, RAD51AP1, RBM3, RFC3, S100A7, SCP2, SCRN1, SENP6, SERPINA1,
SETBP1, SHCBP1, SLC2A10, SLC7A11, SLCO1B3, SPAG7, SPC25, SPRR1A, SRC, SUB1, SUV39H1, TDO2, TP53, TP53I3, TRIP13, TSPAN6, TYMS, UBE2C, UBE2E3, UNG, USP9Y, VAV3, ZBTB20, ZIC1, ZWINT

Gene list: LJP008 A549 24H-mocetinostat-10
